Organism: Homo sapiens
Source: Enrichr library LINCS L1000 CRISPR KO Consensus Sigs
Set type: genes differentially expressed after knockdown, knockout, mutation or overexpression of the named gene
Resource: https://maayanlab.cloud/sigcom-lincs/#/Download

Up-regulated or higher (247):
RREB1 CDKN1A TGM2 QPCT LRRFIP1 ATP1B3 ELF5 SELP PRPH COL14A1 ALDH1A2 KRT6A SH3YL1 TRIM29 RPS26 MTR IVL LY6D NR4A2 ALOX15B FN1 CXCL5 CLDN1 TM9SF3 SEMA3C
RBM26 SMARCE1 SOX4 GPRC5A TENT5A CHGB NELL2 RET MKNK2 TCTA ADAMTS1 TYRP1 PPP3CA PTK6 SYNE2 FLRT3 SMARCC1 SEC62 RAB25 C7 ARIH1 F9 CD99 HEATR1 AQP3
MARF1 CD93 RASA4 ARHGEF3 PON3 PCP4 ATG3 SLPI DLK1 S100A8 KYNU SYNPO CYP4B1 NBPF10 SLCO3A1 SCEL NEBL EMP2 DDX42 MATN2 XRCC5 SPRR3 RGS5 DUSP4 PERP
BACH2 DCLK1 NDNF SDC1 BAZ2B SORL1 ALCAM EGFL6 PHIP SARAF PABPC3 LCK ECPAS PBX3 MX1 TUBB2B RBM5 SERTAD2 KLK11 FABP4 IDH1 MYH11 SLC38A2 NCOA3 TACSTD2
AZIN1 RBMS1 MYO1D FGFBP1 SPINK5 DEPTOR EPCAM KAT6B AQP1 SERINC5 UPF3B TNFRSF21 ALDH5A1 OGA LPIN1 MPZL2 CXADR WDTC1 SPRR1B LAMP3 INSR YME1L1 PDLIM1 EIF2S3 ZNF638
CASP2 GNAS KDM6A OFD1 SFRP1 CDH1 AREG SLC12A2 ARNT2 FCN3 TCF7 ST13 NVL TGFA ZNF84 TNS1 BMP7 MPDZ APOLD1 AFF1 KRT15 DES HMGCS1 IRS2 HSPD1
MTF2 DDX21 L1CAM NPTX2 DPYSL3 RFX5 ETS2 NAGK VAT1 ZNF721 ROBO1 WDR26 SFTPC OSBPL9 PELI1 HSPA1A SRPX MGP CLCA2 NEFH RAP1GAP2 TFF1 S100P PSAP CEACAM6
MSMB APOD RHCG SSBP2 CEACAM5 LEF1 FXYD3 KRT13 TP63 MAGEA12 ESRP1 COBLL1 BAG3 EHD3 GNA14 PLCB4 ITPRID2 CRYBG1 HEBP2 MAP3K9 NUDT9 TFAP2C SMC1A ZFP36L2 COQ8A
UPK3B ACKR1 CXCL12 TFPI2 ZNF430 SELE CSTA UBA1 FEZ1 CES1 HBB CTBP2 TGFBR3 CSRP2 PAPSS2 NAP1L2 LMO3 SLC39A8 ADGRG6 SERINC1 EIF3A FGF13 CTTN ZBED2 POU4F1
IQGAP1 SCUBE2 PRKCH SYT1 BEX1 ZNF185 SVIL RIPK4 FGG GPX2 TMEM255A INA TTC3 GPR143 RTCA AUTS2 SPRR1A MAGEA4 DAAM1 NT5E ATF3 PRRC2C

Down-regulated or lower (247):
SUB1, UGT2A3, MTA1, MBOAT7, CA12, TSPOAP1, ATP13A3, NFKBIE, TMEM14A, P2RY14, AKR7A2, CIDEC, ASH2L, CNOT3, MRPS12, SPON1, CST3, ZNF580, IL17RB, RUVBL1, CILP, FTL, PTMS, NSL1, PLOD2,
TCEAL9, TNFRSF11B, TRIP6, COX11, LGALS2, RNASE1, CRLF1, TGFB1, PNPLA2, HNMT, RPS4Y1, SERPINA1, GFAP, LSM2, AKR7A3, PRMT1, GNG10, NME1, GPR88, BTK, PGGHG, BIRC5, ZWINT, RNF167, ARL2,
MMP7, NUDT6, LPL, HMGB3, COL3A1, RHOBTB3, GPR37, EIF1AY, TIMM22, TNNT1, SMARCD3, TNFAIP6, ALOX5AP, ENC1, EFHD1, SAMSN1, LIMA1, CPA3, AK4, GNB2, NPC2, LGALS1, KLF13, FTH1, GPX1,
CAMKK2, S100A2, DUSP2, CD69, LTF, AGT, RPA3, SDHAF3, PLAAT3, NXT2, GALNT6, CAMK1, VASP, SKP1, LMO4, TMEM126B, SLC1A3, DAB2, PLAT, SH3GLB2, PTPRD, ATP6V0E2, IL32, ZEB1, GOLM1,
UBE2S, GALNT1, CXCL14, COL5A1, IMPA2, PCK1, POLR2L, TNFAIP8, CALR, TOX, DCXR, CDC20, RRAGA, SST, STXBP2, LYPLA1, F3, COMP, NAT1, PENK, LAPTM4B, KDELR1, DCK, ADAMDEC1, POSTN,
LOX, MMP11, NINJ2, NNMT, S100A4, GSTM3, BASP1, NSMF, CNN3, ADAM9, DDX3Y, IQGAP2, LPAR1, PTX3, SRGN, ECI2, CFB, PFN2, LAIR2, TMEM106C, PSTPIP2, THAP12, HPGDS, PIH1D1, MT1E,
BATF3, C1QBP, PNMA2, CCL8, BBOX1, GRAMD2B, MAP3K8, UBE2M, BANF1, TMEM165, PSMB3, GTPBP8, PLK1, IFITM3, KHDRBS3, PDZK1IP1, LSM1, LOXL2, TECR, CDKN2A, NQO1, BST2, GJA1, BSG, TNFSF10,
ADAMTS5, EVI2A, BAD, COPE, LTBP3, TTC38, IFITM1, CXCL13, IFITM2, HOXB2, EMC6, PFN1, GATM, PAFAH1B3, CLCA1, EXOSC4, PPP1CA, KDM5D, PCLAF, ALDH1A1, MRPL17, SLC4A4, SGCB, SMYD3, GBP2,
SLC44A4, MRPL12, CA2, MEX3D, ALG8, LACTB2, ARPP19, CCND1, LRRC17, CTSG, AKR1C3, MXRA7, CHI3L1, CLNS1A, GAMT, PLAAT4, PKM, GNA11, METRN, CKS2, CD320, RUVBL2, MKNK1, RANBP1, BIN2,
RNPS1, SIRT3, GALNT10, CDKN2C, DIO2, MLC1, POLE2, EMP3, CKB, NPR3, RFK, DAD1, LEPROT, ADORA2B, KLHDC3, CHP1, FASN, TAF10, PLAC8, VTCN1, EVA1B, C1QTNF3

Gene list: CYP3A5
